Almonertinib (mesylate)_NCI-H1792
Homo sapiens, Harmonizome dataset Tahoe Therapeutics Tahoe 100M Perturbation Atlas

Almonertinib (mesylate) perturbation in NCI-H1792 cell line (Tahoe Therapeutics)

Set type: drug perturbation
Association: gene-drug perturbation associations by differential expression of gene following drug perturbation
Measurement: gene expression by RNA-seq

Increased expression (100):
P4HB, GPRC5A, SERPINE1, PCBP2, NAV2, SLC6A6, HNRNPA1, OS9, GRB10, ITPR1, SMAD3, VEGFA, IGFBP3, HMGA1, FAM13A, FLNB, RPL13A, AGAP1, LRRFIP1, TRIO, MAP2K1, EEF2, FAM20C, DOCK5, PRELID2,
RPS12, ZNRF1, ENO1, RPS3, BACE2, EEF1A1, RPL5, DSCAM, SIK3, PPP1R15A, CALR, YEATS2, ZNF292, RUNX1, RPL3, RPL37A, KCNMA1, KANSL1, OPTN, NGLY1, CALU, ANGPTL4, EEF1G, MYH9, RPL23,
GALNT18, PABPC1, ZMIZ1, ZFP36L1, RPS2, CEP250, GANAB, GYS1, EGFR, PFN1, HMGCS1, GBE1, PDK3, HSP90AB1, SDK1, NDRG1, NCOR2, CDK19, TPM3, CNOT12, SLC43A3, ARRDC3, MLPH, POM121, APLP2,
PFKP, LIMS1, TP53BP1, KTN1, NBAS, MRPS6, SHB, RPS29, ANKRD11, SEPTIN9, ASCC3, UBR5, ANKRD36, MACF1, POTEF, HSPA8, MCL1, ATXN1, RPL18, AMPD3, MAFK, RPL6, RPL17-C18orf32, UBE2O, RPS8

Decreased expression (100):
- CD44 (CD44 molecule (IN blood group))
- CD55 (CD55 molecule (Cromer blood group))
- HSPA5 (heat shock protein family A (Hsp70) member 5)
- FTL (ferritin light chain)
- GLCCI1 (glucocorticoid induced 1)
- CXCL8 (C-X-C motif chemokine ligand 8)
- NRG1 (neuregulin 1)
- OSMR (oncostatin M receptor)
- NCOA7 (nuclear receptor coactivator 7)
- PTMA (prothymosin alpha)
- PDE4D (phosphodiesterase 4D)
- PTGS2 (prostaglandin-endoperoxide synthase 2)
- GAPDH (glyceraldehyde-3-phosphate dehydrogenase)
- LMAN1 (lectin, mannose binding 1)
- RAP1B (RAP1B, member of RAS oncogene family)
- HSP90B1 (heat shock protein 90 beta family member 1)
- RBM39 (RNA binding motif protein 39)
- NTN4 (netrin 4)
- PTPN12 (protein tyrosine phosphatase non-receptor type 12)
- IER3 (immediate early response 3)
- RICTOR (RPTOR independent companion of MTOR complex 2)
- RPLP1 (ribosomal protein lateral stalk subunit P1)
- CSGALNACT1 (chondroitin sulfate N-acetylgalactosaminyltransferase 1)
- STC1 (stanniocalcin 1)
- YWHAZ (tyrosine 3-monooxygenase/tryptophan 5-monooxygenase activation protein zeta)
- BTG1 (BTG anti-proliferation factor 1)
- BZW1 (basic leucine zipper and W2 domains 1)
- MAP4K4 (mitogen-activated protein kinase kinase kinase kinase 4)
- ARIH1 (ariadne RBR E3 ubiquitin protein ligase 1)
- PSD3 (pleckstrin and Sec7 domain containing 3)
- CYP1B1 (cytochrome P450 family 1 subfamily B member 1)
- SIPA1L1 (signal induced proliferation associated 1 like 1)
- EIF1 (eukaryotic translation initiation factor 1)
- SEMA3A (semaphorin 3A)
- H1-0 (H1.0 linker histone)
- ARHGAP5 (Rho GTPase activating protein 5)
- RPLP0 (ribosomal protein lateral stalk subunit P0)
- TFPI (tissue factor pathway inhibitor)
- VIM (vimentin)
- KYNU (kynureninase)
- KDM3A (lysine demethylase 3A)
- PALM2AKAP2 (PALM2 and AKAP2 fusion)
- ITGB1 (integrin subunit beta 1)
- VRK2 (VRK serine/threonine kinase 2)
- TMSB10 (thymosin beta 10)
- HMGA2 (high mobility group AT-hook 2)
- NFE2L2 (NFE2 like bZIP transcription factor 2)
- PARP14 (poly(ADP-ribose) polymerase family member 14)
- VDAC1 (voltage dependent anion channel 1)
- TMEM263 (transmembrane protein 263)
- DNAJC1 (DnaJ heat shock protein family (Hsp40) member C1)
- JMJD1C (jumonji domain containing 1C)
- AHNAK (AHNAK nucleoprotein)
- PITPNC1 (phosphatidylinositol transfer protein cytoplasmic 1)
- ELL2 (elongation factor for RNA polymerase II 2)
- SP100 (SP100 nuclear body protein)
- OXSR1 (oxidative stress responsive kinase 1)
- ZC3H12C (zinc finger CCCH-type containing 12C)
- HDLBP (high density lipoprotein binding protein)
- PNRC1 (proline rich nuclear receptor coactivator 1)
- ZSWIM6 (zinc finger SWIM-type containing 6)
- COPA (coat protein complex I subunit alpha)
- RPS24 (ribosomal protein S24)
- SAMD9 (sterile alpha motif domain containing 9)
- STRN3 (striatin 3)
- VCL (vinculin)
- SOD2 (superoxide dismutase 2)
- TRPC4AP (transient receptor potential cation channel subfamily C member 4 associated protein)
- TJP1 (tight junction protein 1)
- TFPI2 (tissue factor pathway inhibitor 2)
- RAB1A (RAB1A, member RAS oncogene family)
- MKLN1 (muskelin 1)
- NHS (NHS actin remodeling regulator)
- PDLIM5 (PDZ and LIM domain 5)
- GNB1 (G protein subunit beta 1)
- NUMB (NUMB endocytic adaptor protein)
- GNAS (GNAS complex locus)
- CCT4 (chaperonin containing TCP1 subunit 4)
- AADAC (arylacetamide deacetylase)
- FBXO11 (F-box protein 11)
- CLIC4 (CLIC family member 4)
- CDK6 (cyclin dependent kinase 6)
- ANKRD28 (ankyrin repeat domain 28)
- KSR1 (kinase suppressor of ras 1)
- PTBP3 (polypyrimidine tract binding protein 3)
- MSRB3 (methionine sulfoxide reductase B3)
- COL12A1 (collagen type XII alpha 1 chain)
- CDH2 (cadherin 2)
- RNF24 (ring finger protein 24)
- HNRNPC (heterogeneous nuclear ribonucleoprotein C)
- STAT1 (signal transducer and activator of transcription 1)
- MAN2A1 (mannosidase alpha class 2A member 1)
- STAU1 (staufen double-stranded RNA binding protein 1)
- SLC25A36 (solute carrier family 25 member 36)
- PJA2 (praja ring finger ubiquitin ligase 2)
- CANX (calnexin)
- NF1 (neurofibromin 1)
- PLIN2 (perilipin 2)
- NPEPPS (aminopeptidase puromycin sensitive)
- ZBTB38 (zinc finger and BTB domain containing 38)
